Set: LJP005 PC3 24H-withaferin-a-10
Species: Homo sapiens
Database: Enrichr library LINCS L1000 Chem Pert
Set type: genes differentially expressed after treatment with a drug or compound
Resource: https://clue.io/

Up-regulated or higher (82):
- PLAAT3 (phospholipase A and acyltransferase 3)
- ATF3 (activating transcription factor 3)
- PEG3 (paternally expressed 3)
- EGR1 (early growth response 1)
- IER5 (immediate early response 5)
- SIK1 (salt inducible kinase 1)
- SEPTIN6 (septin 6)
- IGFBP3 (insulin like growth factor binding protein 3)
- SERPINE1 (serpin family E member 1)
- PXDN (peroxidasin)
- GNAS (GNAS complex locus)
- CRYAB (crystallin alpha B)
- SRGN (serglycin)
- SCGB2A2 (secretoglobin family 2A member 2)
- RBKS (ribokinase)
- CITED2 (Cbp/p300 interacting transactivator with ED-rich tail 2)
- KLF6 (KLF transcription factor 6)
- SORBS2 (sorbin and SH3 domain containing 2)
- OGN (osteoglycin)
- GADD45B (growth arrest and DNA damage inducible beta)
- FOSB (FosB proto-oncogene, AP-1 transcription factor subunit)
- DUSP5 (dual specificity phosphatase 5)
- IL6 (interleukin 6)
- MX1 (MX dynamin like GTPase 1)
- TFPI2 (tissue factor pathway inhibitor 2)
- IGL (immunoglobulin lambda locus)
- SOX9 (SRY-box transcription factor 9)
- PPP1R15A (protein phosphatase 1 regulatory subunit 15A)
- CCN2 (cellular communication network factor 2)
- CCN1 (cellular communication network factor 1)
- CDKN2C (cyclin dependent kinase inhibitor 2C)
- MEF2C (myocyte enhancer factor 2C)
- CCP110 (centriolar coiled-coil protein 110)
- COL1A1 (collagen type I alpha 1 chain)
- DNAJB1 (DnaJ heat shock protein family (Hsp40) member B1)
- JADE2 (jade family PHD finger 2)
- NFIC (nuclear factor I C)
- DUSP2 (dual specificity phosphatase 2)
- JUNB (JunB proto-oncogene, AP-1 transcription factor subunit)
- RHOB (ras homolog family member B)
- FOS (Fos proto-oncogene, AP-1 transcription factor subunit)
- GSTA1 (glutathione S-transferase alpha 1)
- SRSF6 (serine and arginine rich splicing factor 6)
- COL5A1 (collagen type V alpha 1 chain)
- PLAC8 (placenta associated 8)
- STAR (steroidogenic acute regulatory protein)
- PODXL (podocalyxin like)
- BEX1 (brain expressed X-linked 1)
- SLC39A14 (solute carrier family 39 member 14)
- TENT5A (terminal nucleotidyltransferase 5A)
- CALD1 (caldesmon 1)
- DYRK3 (dual specificity tyrosine phosphorylation regulated kinase 3)
- ZNF331 (zinc finger protein 331)
- FDXR (ferredoxin reductase)
- HSPA6 (heat shock protein family A (Hsp70) member 6)
- CDKN1A (cyclin dependent kinase inhibitor 1A)
- JCHAIN (joining chain of multimeric IgA and IgM)
- BGN (biglycan)
- IGKC (immunoglobulin kappa constant)
- NR4A1 (nuclear receptor subfamily 4 group A member 1)
- JUN (Jun proto-oncogene, AP-1 transcription factor subunit)
- CHGB (chromogranin B)
- ZFP36 (ZFP36 zinc finger CCCH-type)
- HMOX1 (heme oxygenase 1)
- LRRN3 (leucine rich repeat neuronal 3)
- DUSP1 (dual specificity phosphatase 1)
- STC1 (stanniocalcin 1)
- CDC25A (cell division cycle 25A)
- EIF1 (eukaryotic translation initiation factor 1)
- GAS6 (growth arrest specific 6)
- BAMBI (BMP and activin membrane bound inhibitor)
- ADCY9 (adenylate cyclase 9)
- CADM1 (cell adhesion molecule 1)
- COL9A3 (collagen type IX alpha 3 chain)
- NPTX2 (neuronal pentraxin 2)
- NELL2 (neural EGFL like 2)
- H2BC8 (H2B clustered histone 8)
- NR4A2 (nuclear receptor subfamily 4 group A member 2)
- ID2 (inhibitor of DNA binding 2)
- KLF4 (KLF transcription factor 4)
- PAPSS2 (3'-phosphoadenosine 5'-phosphosulfate synthase 2)
- CXCR4 (C-X-C motif chemokine receptor 4)

Down-regulated or lower (76):
CD58, HOPX, COPA, SCD, CDK19, TSPAN6, ABCC4, COMMD8, RANBP2, CRYZ, ARHGAP12, TWF1, NEFH, CRYBG1, IARS2, RLIG1, TSPAN8, LGALS1, CRIP1, TMX4, ANPEP, ASPM, FAR2, TARP, S100A4,
ETV1, ATP6V1A, LAMA3, DPM3, MRTFB, LEPR, TSC22D1, CSTA, KLHL9, GNG10, CEACAM6, AREG, RDH11, JAG1, TRIM2, RAB13, PTPN13, STEAP1, SELENOW, COX7B, WLS, HSBP1, TSPAN13, EREG, PALLD,
CD59, NQO1, CHI3L1, RBM47, SORL1, DCK, OSBPL8, TXNIP, NPY, ITGAE, CD46, PLS1, CAB39, CA2, TMEM33, ARHGAP29, COA3, MECOM, RNASE4, CD44, CDH3, CGRRF1, SKAP2, C1orf54, DMXL2,
IGFBP2
